# CPC011 PC3 24H-nisoldipine-10.0

Organism: Homo sapiens
Source: Enrichr library LINCS L1000 Chem Pert
Set type: genes differentially expressed after treatment with a drug or compound
Resource: https://clue.io/

Up-regulated or higher (53):
- ABHD5 (abhydrolase domain containing 5, lysophosphatidic acid acyltransferase)
- ADAMTS8 (ADAM metallopeptidase with thrombospondin type 1 motif 8)
- ADH5 (alcohol dehydrogenase 5 (class III), chi polypeptide)
- AKT1 (AKT serine/threonine kinase 1)
- ALDH3A2 (aldehyde dehydrogenase 3 family member A2)
- AP1M2 (adaptor related protein complex 1 subunit mu 2)
- APEH (acylaminoacyl-peptide hydrolase)
- APOA1 (apolipoprotein A1)
- ASCC3 (activating signal cointegrator 1 complex subunit 3)
- ASF1A (anti-silencing function 1A histone chaperone)
- ASIC2 (acid sensing ion channel subunit 2)
- ATF1 (activating transcription factor 1)
- ATG9A (autophagy related 9A)
- BCR (BCR activator of RhoGEF and GTPase)
- BTF3P11 (basic transcription factor 3 pseudogene 11)
- C2CD5 (C2 calcium dependent domain containing 5)
- CACYBP (calcyclin binding protein)
- CALHM2 (calcium homeostasis modulator family member 2)
- CALM1 (calmodulin 1)
- CAV2 (caveolin 2)
- CDC14B (cell division cycle 14B)
- CDKN2D (cyclin dependent kinase inhibitor 2D)
- CEP76 (centrosomal protein 76)
- CPD (carboxypeptidase D)
- CREB3L1 (cAMP responsive element binding protein 3 like 1)
- CTRB2 (chymotrypsinogen B2)
- CYP2W1 (cytochrome P450 family 2 subfamily W member 1)
- DLEC1 (DLEC1 cilia and flagella associated protein)
- DMWD (DM1 locus, WD repeat containing)
- DPYSL4 (dihydropyrimidinase like 4)
- EDA (ectodysplasin A)
- EHBP1 (EH domain binding protein 1)
- FBXL12 (F-box and leucine rich repeat protein 12)
- GADD45B (growth arrest and DNA damage inducible beta)
- GLO1 (glyoxalase I)
- GRN (granulin precursor)
- HEBP1 (heme binding protein 1)
- HLF (HLF transcription factor, PAR bZIP family member)
- HLTF (helicase like transcription factor)
- HTR5A (5-hydroxytryptamine receptor 5A)
- ICA1 (islet cell autoantigen 1)
- IFNA2 (interferon alpha 2)
- IFT122 (intraflagellar transport 122)
- LARP1 (La ribonucleoprotein 1, translational regulator)
- NPAS2 (neuronal PAS domain protein 2)
- NPHP4 (nephrocystin 4)
- PAX4 (paired box 4)
- PLCE1 (phospholipase C epsilon 1)
- RAP1GAP (RAP1 GTPase activating protein)
- RFC5 (replication factor C subunit 5)
- SNCA (synuclein alpha)
- SPINK2 (serine peptidase inhibitor Kazal type 2)
- TAF1D (TATA-box binding protein associated factor, RNA polymerase I subunit D)

Down-regulated or lower (12):
- ELAVL4 (ELAV like RNA binding protein 4)
- BABAM2 (BRISC and BRCA1 A complex member 2)
- INHBE (inhibin subunit beta E)
- CDK1 (cyclin dependent kinase 1)
- PPP2R5B (protein phosphatase 2 regulatory subunit B'beta)
- CLEC16A (C-type lectin domain containing 16A)
- RAB31 (RAB31, member RAS oncogene family)
- ARID3B (AT-rich interaction domain 3B)
- NALF2 (NALCN channel auxiliary factor 2)
- ALDH9A1 (aldehyde dehydrogenase 9 family member A1)
- IL6ST (interleukin 6 cytokine family signal transducer)
- OXCT1 (3-oxoacid CoA-transferase 1)
